Set: Pioglitazone_CHP-212
Species: Homo sapiens
Database: Harmonizome dataset Tahoe Therapeutics Tahoe 100M Perturbation Atlas
Description: Pioglitazone perturbation in CHP-212 cell line (Tahoe Therapeutics)
Set type: drug perturbation
Association: gene-drug perturbation associations by differential expression of gene following drug perturbation
Measurement: gene expression by RNA-seq

Increased expression (100):
- DDX1 (DEAD-box helicase 1)
- AKAP12 (A-kinase anchoring protein 12)
- HSP90AB1 (heat shock protein 90 alpha family class B member 1)
- GBE1 (1,4-alpha-glucan branching enzyme 1)
- PLAT (plasminogen activator, tissue type)
- FMN1 (formin 1)
- ITPRID2 (ITPR interacting domain containing 2)
- HNRNPA2B1 (heterogeneous nuclear ribonucleoprotein A2/B1)
- VCL (vinculin)
- SMAD3 (SMAD family member 3)
- YEATS2 (YEATS domain containing 2)
- SEPTIN9 (septin 9)
- TPT1 (tumor protein, translationally-controlled 1)
- NRG1 (neuregulin 1)
- MCL1 (MCL1 apoptosis regulator, BCL2 family member)
- LIMCH1 (LIM and calponin homology domains 1)
- CENPF (centromere protein F)
- ZNF148 (zinc finger protein 148)
- ASCC3 (activating signal cointegrator 1 complex subunit 3)
- HIVEP2 (HIVEP zinc finger 2)
- CANX (calnexin)
- MACF1 (microtubule actin crosslinking factor 1)
- TIMP3 (TIMP metallopeptidase inhibitor 3)
- ADARB1 (adenosine deaminase RNA specific B1)
- MEIS2 (Meis homeobox 2)
- ENO1 (enolase 1)
- LIMS1 (LIM zinc finger domain containing 1)
- COL4A1 (collagen type IV alpha 1 chain)
- EXT1 (exostosin glycosyltransferase 1)
- PGK1 (phosphoglycerate kinase 1)
- IL1RAPL1 (interleukin 1 receptor accessory protein like 1)
- NDRG1 (N-myc downstream regulated 1)
- LAMC1 (laminin subunit gamma 1)
- DST (dystonin)
- ASPH (aspartate beta-hydroxylase)
- HSP90B1 (heat shock protein 90 beta family member 1)
- PFKP (phosphofructokinase, platelet)
- CSNK1A1 (casein kinase 1 alpha 1)
- ZSWIM6 (zinc finger SWIM-type containing 6)
- NAV2 (neuron navigator 2)
- EGLN1 (egl-9 family hypoxia inducible factor 1)
- GIGYF2 (GRB10 interacting GYF protein 2)
- MAML2 (mastermind like transcriptional coactivator 2)
- PLEKHA2 (pleckstrin homology domain containing A2)
- PRKAR1A (protein kinase cAMP-dependent type I regulatory subunit alpha)
- DNAJC5 (DnaJ heat shock protein family (Hsp40) member C5)
- HNRNPU (heterogeneous nuclear ribonucleoprotein U)
- SCG2 (secretogranin II)
- PSD3 (pleckstrin and Sec7 domain containing 3)
- DDX5 (DEAD-box helicase 5)
- KANSL1 (KAT8 regulatory NSL complex subunit 1)
- NUFIP2 (nuclear FMR1 interacting protein 2)
- LPIN1 (lipin 1)
- TRIO (trio Rho guanine nucleotide exchange factor)
- BCAT1 (branched chain amino acid transaminase 1)
- USP34 (ubiquitin specific peptidase 34)
- FNDC3B (fibronectin type III domain containing 3B)
- PHLDA1 (pleckstrin homology like domain family A member 1)
- CCNY (cyclin Y)
- VEGFA (vascular endothelial growth factor A)
- DYNC1H1 (dynein cytoplasmic 1 heavy chain 1)
- ESYT2 (extended synaptotagmin 2)
- COL3A1 (collagen type III alpha 1 chain)
- APP (amyloid beta precursor protein)
- SETD2 (SET domain containing 2, histone lysine methyltransferase)
- ADAMTS1 (ADAM metallopeptidase with thrombospondin type 1 motif 1)
- ARRDC3 (arrestin domain containing 3)
- EIF3A (eukaryotic translation initiation factor 3 subunit A)
- ANTXR1 (ANTXR cell adhesion molecule 1)
- P4HA1 (prolyl 4-hydroxylase subunit alpha 1)
- UBR5 (ubiquitin protein ligase E3 component n-recognin 5)
- HNRNPH1 (heterogeneous nuclear ribonucleoprotein H1)
- TRIB2 (tribbles pseudokinase 2)
- COPA (coat protein complex I subunit alpha)
- ANP32E (acidic nuclear phosphoprotein 32 family member E)
- COPB2 (coat protein complex I subunit beta 2)
- PRKCE (protein kinase C epsilon)
- NFE2L1 (NFE2 like bZIP transcription factor 1)
- ELL2 (elongation factor for RNA polymerase II 2)
- INSIG2 (insulin induced gene 2)
- SCN9A (sodium voltage-gated channel alpha subunit 9)
- SLC2A3 (solute carrier family 2 member 3)
- PABPC1 (poly(A) binding protein cytoplasmic 1)
- AGAP1 (ArfGAP with GTPase domain, ankyrin repeat and PH domain 1)
- SETD5 (SET domain containing 5)
- SMG6 (SMG6 nonsense mediated mRNA decay factor)
- HNRNPH3 (heterogeneous nuclear ribonucleoprotein H3)
- BNIP3L (BCL2 interacting protein 3 like)
- SENP6 (SUMO specific peptidase 6)
- FMNL2 (formin like 2)
- ANKRD11 (ankyrin repeat domain 11)
- DPH6 (diphthamine biosynthesis 6)
- UHMK1 (U2AF homology motif kinase 1)
- PTPRE (protein tyrosine phosphatase receptor type E)
- SLC38A2 (solute carrier family 38 member 2)
- NMD3 (NMD3 ribosome export adaptor)
- CTNNB1 (catenin beta 1)
- UBE3A (ubiquitin protein ligase E3A)
- TAF15 (TATA-box binding protein associated factor 15)
- KLF7 (KLF transcription factor 7)

Decreased expression (100):
IGF2, GAPDH, ACTG1, VIM, HSPA5, RPLP1, RPL35A, RPL23, RPL34, RPL19, RPS6, TMSB10, COL1A1, PTPRK, LUC7L3, MED13, NME2, PTMA, LMNA, RPL26, RPL38, RPS24, QKI, RAB1A, PLPP1,
RPS19, IER3, TNKS, EIF1, ADAMTS9, RACK1, SPARC, AOPEP, RPL36, RPLP0, RPS25, POTEF, SOX9, UBE2B, PCM1, TLK2, FXR1, RPL30, MON2, RBMS3, OGA, CCND1, TPST1, SYT1, MARCKS,
RPS16, SEPTIN2, KLHL13, RPS27A, RPS3, PLEKHA5, GNAS, RNF24, NEK7, PARD3, PAFAH1B1, SPAG9, ARIH1, WIPF2, RLF, BRAF, NFAT5, VDAC1, RPS15, ZNF804A, UBE2O, CEBPZ, RABGAP1L, KDM4B, RPS14,
HILPDA, PHIP, RPL35, LGALS1, UBE2I, FTL, CNOT1, UBE2K, IMMP2L, SSH2, MIS18BP1, RUFY2, IGF2BP2, NRP1, UBE2D3, WDR45B, SLC25A5, LOC112694756, PRPF3, RTN4, DENND4A, RPL18, XRCC5, BPTF, RIOK3
